Gene set: Lidocaine (hydrochloride)_HepG2/C3A
Species: Homo sapiens
Database: Harmonizome dataset Tahoe Therapeutics Tahoe 100M Perturbation Atlas
Description: Lidocaine (hydrochloride) perturbation in HepG2/C3A cell line (Tahoe Therapeutics)
Set type: drug perturbation
Association: gene-drug perturbation associations by differential expression of gene following drug perturbation
Measurement: gene expression by RNA-seq

Increased expression (100):
- AKAP12 (A-kinase anchoring protein 12)
- SAMD4A (sterile alpha motif domain containing 4A)
- ATXN1 (ataxin 1)
- DSPP (dentin sialophosphoprotein)
- SLC38A2 (solute carrier family 38 member 2)
- FRMD5 (FERM domain containing 5)
- HIVEP2 (HIVEP zinc finger 2)
- PDLIM5 (PDZ and LIM domain 5)
- MYH9 (myosin heavy chain 9)
- DST (dystonin)
- EXT1 (exostosin glycosyltransferase 1)
- ASPH (aspartate beta-hydroxylase)
- TPT1 (tumor protein, translationally-controlled 1)
- FAM107B (family with sequence similarity 107 member B)
- SPTBN1 (spectrin beta, non-erythrocytic 1)
- DCBLD2 (discoidin, CUB and LCCL domain containing 2)
- GBE1 (1,4-alpha-glucan branching enzyme 1)
- IGFBP1 (insulin like growth factor binding protein 1)
- LRMDA (leucine rich melanocyte differentiation associated)
- INTS6 (integrator complex subunit 6)
- FMNL2 (formin like 2)
- GMDS (GDP-mannose 4,6-dehydratase)
- PLCB1 (phospholipase C beta 1)
- AGAP1 (ArfGAP with GTPase domain, ankyrin repeat and PH domain 1)
- GPC6 (glypican 6)
- RERE (arginine-glutamic acid dipeptide repeats)
- GAPDH (glyceraldehyde-3-phosphate dehydrogenase)
- LOC112694756 (uncharaterized LOC112694756)
- CRIM1 (cysteine rich transmembrane BMP regulator 1)
- MACF1 (microtubule actin crosslinking factor 1)
- RNF213 (ring finger protein 213)
- H1-0 (H1.0 linker histone)
- SVIL (supervillin)
- MBNL2 (muscleblind like splicing regulator 2)
- FLNB (filamin B)
- ABTB2 (ankyrin repeat and BTB domain containing 2)
- APLP2 (amyloid beta precursor like protein 2)
- MT2A (metallothionein 2A)
- LPP (LIM domain containing preferred translocation partner in lipoma)
- SEPTIN9 (septin 9)
- SLC2A3 (solute carrier family 2 member 3)
- SERPINA3 (serpin family A member 3)
- DOCK4 (dedicator of cytokinesis 4)
- P4HA1 (prolyl 4-hydroxylase subunit alpha 1)
- CHST15 (carbohydrate sulfotransferase 15)
- NDRG1 (N-myc downstream regulated 1)
- RPS12 (ribosomal protein S12)
- PLEC (plectin)
- ERRFI1 (ERBB receptor feedback inhibitor 1)
- FLNA (filamin A)
- KYNU (kynureninase)
- EEF2 (eukaryotic translation elongation factor 2)
- RPS24 (ribosomal protein S24)
- RPL23 (ribosomal protein L23)
- NEDD4L (NEDD4 like E3 ubiquitin protein ligase)
- PITPNC1 (phosphatidylinositol transfer protein cytoplasmic 1)
- TLE4 (TLE family member 4, transcriptional corepressor)
- ACTG1 (actin gamma 1)
- SORBS1 (sorbin and SH3 domain containing 1)
- ARIH1 (ariadne RBR E3 ubiquitin protein ligase 1)
- PTPRN2 (protein tyrosine phosphatase receptor type N2)
- RAD51B (RAD51 paralog B)
- TRIO (trio Rho guanine nucleotide exchange factor)
- IGF2BP3 (insulin like growth factor 2 mRNA binding protein 3)
- ZBTB20 (zinc finger and BTB domain containing 20)
- CTNND1 (catenin delta 1)
- SLC16A3 (solute carrier family 16 member 3)
- MAGI2 (membrane associated guanylate kinase, WW and PDZ domain containing 2)
- LMO7 (LIM domain 7)
- AFF1 (ALF transcription elongation factor 1)
- MCL1 (MCL1 apoptosis regulator, BCL2 family member)
- PRELID2 (PRELI domain containing 2)
- HPCAL1 (hippocalcin like 1)
- LIMS1 (LIM zinc finger domain containing 1)
- TIMP2 (TIMP metallopeptidase inhibitor 2)
- PTPRK (protein tyrosine phosphatase receptor type K)
- BNIP3L (BCL2 interacting protein 3 like)
- SLC41A2 (solute carrier family 41 member 2)
- SLC9A1 (solute carrier family 9 member A1)
- MAML2 (mastermind like transcriptional coactivator 2)
- CMIP (c-Maf inducing protein)
- AHNAK (AHNAK nucleoprotein)
- RNASET2 (ribonuclease T2)
- ENPP1 (ectonucleotide pyrophosphatase/phosphodiesterase 1)
- CFLAR (CASP8 and FADD like apoptosis regulator)
- ACTN4 (actinin alpha 4)
- NABP1 (nucleic acid binding protein 1)
- USP34 (ubiquitin specific peptidase 34)
- TMSB10 (thymosin beta 10)
- ITGA6 (integrin subunit alpha 6)
- HOOK2 (hook microtubule tethering protein 2)
- RPL3 (ribosomal protein L3)
- KIF21A (kinesin family member 21A)
- ENO1 (enolase 1)
- MYO1E (myosin IE)
- UBR4 (ubiquitin protein ligase E3 component n-recognin 4)
- PKM (pyruvate kinase M1/2)
- MBNL1 (muscleblind like splicing regulator 1)
- ACSL5 (acyl-CoA synthetase long chain family member 5)
- KDM4B (lysine demethylase 4B)

Decreased expression (100):
- SERPINE1 (serpin family E member 1)
- IGF2 (insulin like growth factor 2)
- FBF1 (Fas binding factor 1)
- C3 (complement C3)
- APOB (apolipoprotein B)
- RBM39 (RNA binding motif protein 39)
- ELL2 (elongation factor for RNA polymerase II 2)
- HSP90B1 (heat shock protein 90 beta family member 1)
- GPAM (glycerol-3-phosphate acyltransferase, mitochondrial)
- SLC6A14 (solute carrier family 6 member 14)
- PTPN12 (protein tyrosine phosphatase non-receptor type 12)
- SERPINA1 (serpin family A member 1)
- EGR1 (early growth response 1)
- UBE2D2 (ubiquitin conjugating enzyme E2 D2)
- EML4 (EMAP like 4)
- ACSL4 (acyl-CoA synthetase long chain family member 4)
- CFB (complement factor B)
- SCD (stearoyl-CoA desaturase)
- JMJD1C (jumonji domain containing 1C)
- EIF3A (eukaryotic translation initiation factor 3 subunit A)
- NKD1 (NKD inhibitor of Wnt signaling pathway 1)
- PTTG1IP (PTTG1 interacting protein)
- TM9SF3 (transmembrane 9 superfamily member 3)
- ITGB1 (integrin subunit beta 1)
- TNFAIP3 (TNF alpha induced protein 3)
- CP (ceruloplasmin)
- FTH1 (ferritin heavy chain 1)
- VPS54 (VPS54 subunit of GARP complex)
- ATP1B1 (ATPase Na+/K+ transporting subunit beta 1)
- MATR3 (matrin 3)
- RAI14 (retinoic acid induced 14)
- RPL35A (ribosomal protein L35a)
- A2M (alpha-2-macroglobulin)
- KLF10 (KLF transcription factor 10)
- KIF5B (kinesin family member 5B)
- GDF15 (growth differentiation factor 15)
- BTAF1 (B-TFIID TATA-box binding protein associated factor 1)
- KTN1 (kinectin 1)
- PRAG1 (PEAK1 related, kinase-activating pseudokinase 1)
- HIF1A (hypoxia inducible factor 1 subunit alpha)
- BMPR2 (bone morphogenetic protein receptor type 2)
- CANX (calnexin)
- KPNB1 (karyopherin subunit beta 1)
- RAB1A (RAB1A, member RAS oncogene family)
- GPC3 (glypican 3)
- WDR43 (WD repeat domain 43)
- GCC2 (GRIP and coiled-coil domain containing 2)
- MALRD1 (MAM and LDL receptor class A domain containing 1)
- ZEB1 (zinc finger E-box binding homeobox 1)
- AFDN (afadin, adherens junction formation factor)
- HSPD1 (heat shock protein family D (Hsp60) member 1)
- ACSS3 (acyl-CoA synthetase short chain family member 3)
- CPE (carboxypeptidase E)
- FNDC3B (fibronectin type III domain containing 3B)
- TLK1 (tousled like kinase 1)
- DLC1 (DLC1 Rho GTPase activating protein)
- TMEM41B (transmembrane protein 41B)
- LMCD1 (LIM and cysteine rich domains 1)
- NCOA7 (nuclear receptor coactivator 7)
- SELENOP (selenoprotein P)
- DENND4A (DENN domain containing 4A)
- KCMF1 (potassium channel modulatory factor 1)
- PLAC8 (placenta associated 8)
- FN1 (fibronectin 1)
- ABCA5 (ATP binding cassette subfamily A member 5)
- EPAS1 (endothelial PAS domain protein 1)
- ARHGEF12 (Rho guanine nucleotide exchange factor 12)
- LMAN1 (lectin, mannose binding 1)
- EEF1B2 (eukaryotic translation elongation factor 1 beta 2)
- ANKRD10 (ankyrin repeat domain 10)
- ZNF33A (zinc finger protein 33A)
- NFE2L2 (NFE2 like bZIP transcription factor 2)
- RRBP1 (ribosome binding protein 1)
- ANXA5 (annexin A5)
- BHLHE40 (basic helix-loop-helix family member e40)
- SREK1 (splicing regulatory glutamic acid and lysine rich protein 1)
- IGFBP3 (insulin like growth factor binding protein 3)
- PTBP3 (polypyrimidine tract binding protein 3)
- FERMT1 (FERM domain containing kindlin 1)
- MRTFA (myocardin related transcription factor A)
- YAF2 (YY1 associated factor 2)
- TGFBI (transforming growth factor beta induced)
- SLC7A1 (solute carrier family 7 member 1)
- FNBP1L (formin binding protein 1 like)
- LONP2 (lon peptidase 2, peroxisomal)
- IER3 (immediate early response 3)
- PDGFB (platelet derived growth factor subunit B)
- FILIP1L (filamin A interacting protein 1 like)
- PUM2 (pumilio RNA binding family member 2)
- ARPC2 (actin related protein 2/3 complex subunit 2)
- FOXK2 (forkhead box K2)
- NEDD9 (neural precursor cell expressed, developmentally down-regulated 9)
- SRSF10 (serine and arginine rich splicing factor 10)
- NFKBIZ (NFKB inhibitor zeta)
- AMBRA1 (autophagy and beclin 1 regulator 1)
- MBNL3 (muscleblind like splicing regulator 3)
- ARHGEF18 (Rho/Rac guanine nucleotide exchange factor 18)
- RBM25 (RNA binding motif protein 25)
- ELF2 (E74 like ETS transcription factor 2)
- PTP4A1 (protein tyrosine phosphatase 4A1)
